# Iclaprim

Organism: Homo sapiens
Source: Enrichr library Proteomics Drug Atlas 2023
Set type: proteins whose abundance changes after treatment with a compound
Resource: https://www.nature.com/articles/s41587-022-01539-0

Up-regulated or higher (143):
- PML (PML nuclear body scaffold)
- ERG28 (ergosterol biosynthesis 28 homolog)
- ZNF777 (zinc finger protein 777)
- SESTD1 (SEC14 and spectrin domain containing 1)
- R3HDM4 (R3H domain containing 4)
- GUCD1 (guanylyl cyclase domain containing 1)
- HOXB9 (homeobox B9)
- FBRSL1 (fibrosin like 1)
- RTRAF (RNA transcription, translation and transport factor)
- NUDCD2 (NudC domain containing 2)
- TSC22D4 (TSC22 domain family member 4)
- COA6 (cytochrome c oxidase assembly factor 6)
- FLCN (folliculin)
- SBSN (suprabasin)
- RCHY1 (ring finger and CHY zinc finger domain containing 1)
- RAB5IF (RAB5 interacting factor)
- SGCB (sarcoglycan beta)
- TNPO2 (transportin 2)
- TSC22D1 (TSC22 domain family member 1)
- ARL15 (ARF like GTPase 15)
- PLIN2 (perilipin 2)
- MCF2L (MCF.2 cell line derived transforming sequence like)
- MCRIP1 (MAPK regulated corepressor interacting protein 1)
- DYNLRB1 (dynein light chain roadblock-type 1)
- CDCA3 (cell division cycle associated 3)
- DHFR (dihydrofolate reductase)
- FAM171B (family with sequence similarity 171 member B)
- TPM2 (tropomyosin 2)
- PTMA (prothymosin alpha)
- NAPRT (nicotinate phosphoribosyltransferase)
- SLC61A1 (solute carrier family 61 member 1)
- HIKESHI (heat shock protein nuclear import factor hikeshi)
- SEPTIN5 (septin 5)
- VGLL4 (vestigial like family member 4)
- TBC1D22B (TBC1 domain family member 22B)
- HDAC4 (histone deacetylase 4)
- IKZF5 (IKAROS family zinc finger 5)
- CRCP (CGRP receptor component)
- ZBTB39 (zinc finger and BTB domain containing 39)
- SPOPL (speckle type BTB/POZ protein like)
- AGFG2 (ArfGAP with FG repeats 2)
- EED (embryonic ectoderm development)
- TIMM8B (translocase of inner mitochondrial membrane 8 homolog B)
- BRF2 (BRF2 general transcription factor IIIB subunit)
- MAN1A2 (mannosidase alpha class 1A member 2)
- RASA4 (RAS p21 protein activator 4)
- KBTBD11 (kelch repeat and BTB domain containing 11)
- MED10 (mediator complex subunit 10)
- CMC2 (C-X9-C motif containing 2)
- PHPT1 (phosphohistidine phosphatase 1)
- DSCAML1 (DS cell adhesion molecule like 1)
- PRKX (protein kinase cAMP-dependent X-linked catalytic subunit)
- PRELID3B (PRELI domain containing 3B)
- ZYX (zyxin)
- IGFBP6 (insulin like growth factor binding protein 6)
- MIEN1 (migration and invasion enhancer 1)
- KLHL20 (kelch like family member 20)
- NUDT8 (nudix hydrolase 8)
- BCL9 (BCL9 transcription coactivator)
- ZFP37 (ZFP37 zinc finger protein)
- NFIB (nuclear factor I B)
- MIIP (migration and invasion inhibitory protein)
- ZG16B (zymogen granule protein 16B)
- ABCC10 (ATP binding cassette subfamily C member 10)
- CRELD1 (CRELD disulfide isomerase 1)
- RWDD3 (RWD domain containing 3)
- TINAGL1 (tubulointerstitial nephritis antigen like 1)
- EEF1A1 (eukaryotic translation elongation factor 1 alpha 1)
- ZSWIM7 (zinc finger SWIM-type containing 7)
- ZFP36L2 (ZFP36 like 2 zinc finger CCCH-type)
- ADIRF (adipogenesis regulatory factor)
- ZFHX2 (zinc finger homeobox 2)
- LMTK2 (lemur tail kinase 2)
- NCBP2AS2 (NCBP2 antisense 2 (head to head))
- MRC2 (mannose receptor C-type 2)
- JPT1 (Jupiter microtubule associated homolog 1)
- S100A2 (S100 calcium binding protein A2)
- PFKFB4 (6-phosphofructo-2-kinase/fructose-2,6-biphosphatase 4)
- TFAP4 (transcription factor AP-4)
- TNK2 (tyrosine kinase non receptor 2)
- FARP1 (FERM, ARH/RhoGEF and pleckstrin domain protein 1)
- RNASET2 (ribonuclease T2)
- IGF1R (insulin like growth factor 1 receptor)
- YAP1 (Yes1 associated transcriptional regulator)
- PRKCG (protein kinase C gamma)
- NDFIP1 (Nedd4 family interacting protein 1)
- ACE (angiotensin I converting enzyme)
- COMMD8 (COMM domain containing 8)
- TIMM10B (translocase of inner mitochondrial membrane 10B)
- TAPBP (TAP binding protein)
- ZNF362 (zinc finger protein 362)
- NRBF2 (nuclear receptor binding factor 2)
- GSTT2 (glutathione S-transferase theta 2 (gene/pseudogene))
- SH3D19 (SH3 domain containing 19)
- TSC22D2 (TSC22 domain family member 2)
- MARCKS (myristoylated alanine rich protein kinase C substrate)
- SCYL3 (SCY1 like pseudokinase 3)
- KIZ (kizuna centrosomal protein)
- TIMM10 (translocase of inner mitochondrial membrane 10)
- THEMIS2 (thymocyte selection associated family member 2)
- PLEKHG4 (pleckstrin homology and RhoGEF domain containing G4)
- ACTN3 (actinin alpha 3)
- GPRASP2 (G protein-coupled receptor associated sorting protein 2)
- CEP152 (centrosomal protein 152)
- TOMM5 (translocase of outer mitochondrial membrane 5)
- STMN2 (stathmin 2)
- TMUB1 (transmembrane and ubiquitin like domain containing 1)
- TTC38 (tetratricopeptide repeat domain 38)
- JAG2 (jagged canonical Notch ligand 2)
- ZFP62 (ZFP62 zinc finger protein)
- MYCBP (MYC binding protein)
- BOD1 (biorientation of chromosomes in cell division 1)
- METAP1D (methionyl aminopeptidase type 1D, mitochondrial)
- COX19 (cytochrome c oxidase assembly factor COX19)
- AZI2 (5-azacytidine induced 2)
- CCNF (cyclin F)
- CEP68 (centrosomal protein 68)
- DERPC (DERPC proline and glycine rich nuclear protein)
- MBP (myelin basic protein)
- EIF4EBP1 (eukaryotic translation initiation factor 4E binding protein 1)
- ACAP3 (ArfGAP with coiled-coil, ankyrin repeat and PH domains 3)
- BBS2 (Bardet-Biedl syndrome 2)
- COX16 (cytochrome c oxidase assembly factor COX16)
- VWA1 (von Willebrand factor A domain containing 1)
- TIMP3 (TIMP metallopeptidase inhibitor 3)
- MIS12 (MIS12 kinetochore complex component)
- SRD5A3 (steroid 5 alpha-reductase 3)
- F2R (coagulation factor II thrombin receptor)
- NOS1 (nitric oxide synthase 1)
- STMN1 (stathmin 1)
- BAIAP2 (BAR/IMD domain containing adaptor protein 2)
- AASDH (aminoadipate-semialdehyde dehydrogenase)
- PSAP (prosaposin)
- HDAC11 (histone deacetylase 11)
- JMJD4 (jumonji domain containing 4)
- TIMM9 (translocase of inner mitochondrial membrane 9)
- ALS2CL (ALS2 C-terminal like)
- UBAP1 (ubiquitin associated protein 1)
- PDLIM3 (PDZ and LIM domain 3)
- HSCB (HscB mitochondrial iron-sulfur cluster cochaperone)
- SYNPO (synaptopodin)
- MAFF (MAF bZIP transcription factor F)
- ZCCHC24 (zinc finger CCHC-type containing 24)

Down-regulated or lower (146):
- ACTBL2 (actin beta like 2)
- ADM (adrenomedullin)
- AGTRAP (angiotensin II receptor associated protein)
- ALG13 (ALG13 UDP-N-acetylglucosaminyltransferase subunit)
- ANXA6 (annexin A6)
- ARHGAP22 (Rho GTPase activating protein 22)
- ARHGAP44 (Rho GTPase activating protein 44)
- ARL6IP1 (ARL6 interacting reticulophagy regulator 1)
- ARNT2 (aryl hydrocarbon receptor nuclear translocator 2)
- ASXL2 (ASXL transcriptional regulator 2)
- ATP1A4 (ATPase Na+/K+ transporting subunit alpha 4)
- AURKAIP1 (aurora kinase A interacting protein 1)
- AZGP1 (alpha-2-glycoprotein 1, zinc-binding)
- BACH2 (BACH transcriptional regulator 2)
- BCL6 (BCL6 transcription repressor)
- CBR3 (carbonyl reductase 3)
- CCAR2 (cell cycle and apoptosis regulator 2)
- CDIPT (CDP-diacylglycerol--inositol 3-phosphatidyltransferase)
- CELSR2 (cadherin EGF LAG seven-pass G-type receptor 2)
- CELSR3 (cadherin EGF LAG seven-pass G-type receptor 3)
- CEP89 (centrosomal protein 89)
- CLASP1 (cytoplasmic linker associated protein 1)
- CLCN5 (Cl-/H+ antiporter 5)
- CLIC6 (CLIC family member 6)
- CLK2 (CDC like kinase 2)
- COA1 (cytochrome c oxidase assembly factor 1)
- COL7A1 (collagen type VII alpha 1 chain)
- CPNE5 (copine 5)
- CRBN (cereblon)
- CROCC2 (ciliary rootlet coiled-coil, rootletin family member 2)
- CYP4F22 (cytochrome P450 family 4 subfamily F member 22)
- DCLRE1A (DNA cross-link repair 1A)
- DNAH9 (dynein axonemal heavy chain 9)
- DNAJC16 (DnaJ heat shock protein family (Hsp40) member C16)
- DNPH1 (2'-deoxynucleoside 5'-phosphate N-hydrolase 1)
- DOLPP1 (dolichyldiphosphatase 1)
- DOP1A (DOP1 leucine zipper like protein A)
- DPY19L2 (dpy-19 like 2)
- EIF5A2 (eukaryotic translation initiation factor 5A2)
- ENKD1 (enkurin domain containing 1)
- ESYT2 (extended synaptotagmin 2)
- ETV6 (ETS variant transcription factor 6)
- FAM86B2 (family with sequence similarity 86 member B2)
- FANCM (FA complementation group M)
- FCHO1 (FCH and mu domain containing endocytic adaptor 1)
- FKBP1A (FKBP prolyl isomerase 1A)
- GABPB1 (GA binding protein transcription factor subunit beta 1)
- GPAT4 (glycerol-3-phosphate acyltransferase 4)
- HBB (hemoglobin subunit beta)
- HES1 (hes family bHLH transcription factor 1)
- HPS1 (HPS1 biogenesis of lysosomal organelles complex 3 subunit 1)
- ICA1L (islet cell autoantigen 1 like)
- ICMT (isoprenylcysteine carboxyl methyltransferase)
- IFNGR1 (interferon gamma receptor 1)
- IL10RB (interleukin 10 receptor subunit beta)
- IMMT (inner membrane mitochondrial protein)
- ING2 (inhibitor of growth family member 2)
- INPP5A (inositol polyphosphate-5-phosphatase A)
- INSR (insulin receptor)
- ISOC2 (isochorismatase domain containing 2)
- ITPKB (inositol-trisphosphate 3-kinase B)
- KDELR3 (KDEL endoplasmic reticulum protein retention receptor 3)
- KDM6B (lysine demethylase 6B)
- KLHL23 (kelch like family member 23)
- KMT2B (lysine methyltransferase 2B)
- LAMP2 (lysosome associated membrane protein 2)
- LAMTOR4 (late endosomal/lysosomal adaptor, MAPK and MTOR activator 4)
- MALRD1 (MAM and LDL receptor class A domain containing 1)
- MAN2A2 (mannosidase alpha class 2A member 2)
- MANEA (mannosidase endo-alpha)
- MAPK9 (mitogen-activated protein kinase 9)
- METAP2 (methionyl aminopeptidase 2)
- MGST3 (microsomal glutathione S-transferase 3)
- MICAL2 (microtubule associated monooxygenase, calponin and LIM domain containing 2)
- MSANTD3 (Myb/SANT DNA binding domain containing 3)
- NBEAL1 (neurobeachin like 1)
- NPHP1 (nephrocystin 1)
- OIP5 (Opa interacting protein 5)
- OTC (ornithine transcarbamylase)
- PBLD (phenazine biosynthesis like protein domain containing)
- PCNX1 (pecanex 1)
- PCTP (phosphatidylcholine transfer protein)
- PHKG2 (phosphorylase kinase catalytic subunit gamma 2)
- PIGH (phosphatidylinositol glycan anchor biosynthesis class H)
- PKLR (pyruvate kinase L/R)
- PLEKHA7 (pleckstrin homology domain containing A7)
- PLEKHG3 (pleckstrin homology and RhoGEF domain containing G3)
- PLEKHG6 (pleckstrin homology and RhoGEF domain containing G6)
- PMS2 (PMS1 homolog 2, mismatch repair system component)
- POFUT3 (protein O-fucosyltransferase 3)
- PPP2R2B (protein phosphatase 2 regulatory subunit Bbeta)
- PPT2 (palmitoyl-protein thioesterase 2)
- PRMT6 (protein arginine methyltransferase 6)
- PSEN1 (presenilin 1)
- PSMA8 (proteasome 20S subunit alpha 8)
- PSMC1 (proteasome 26S subunit, ATPase 1)
- PSMD4 (proteasome 26S subunit ubiquitin receptor, non-ATPase 4)
- PTPMT1 (protein tyrosine phosphatase mitochondrial 1)
- RAD51 (RAD51 recombinase)
- RALGAPA2 (Ral GTPase activating protein catalytic subunit alpha 2)
- REV1 (REV1 DNA directed polymerase)
- REV3L (REV3 like, DNA directed polymerase zeta catalytic subunit)
- RNF113A (ring finger protein 113A)
- RNF170 (ring finger protein 170)
- RNF6 (ring finger protein 6)
- RWDD4 (RWD domain containing 4)
- SEC14L1 (SEC14 like lipid binding 1)
- SERINC1 (serine incorporator 1)
- SLC16A6 (solute carrier family 16 member 6)
- SLC22A5 (solute carrier family 22 member 5)
- SLC29A1 (solute carrier family 29 member 1 (Augustine blood group))
- SLC38A12 (solute carrier family 38 member 12)
- SLC39A11 (solute carrier family 39 member 11)
- SLC5A6 (solute carrier family 5 member 6)
- SNX18 (sorting nexin 18)
- SOX4 (SRY-box transcription factor 4)
- SOX6 (SRY-box transcription factor 6)
- SUGCT (succinyl-CoA:glutarate-CoA transferase)
- SYDE1 (synapse defective Rho GTPase activating protein 1)
- TDG (thymine DNA glycosylase)
- TMCC1 (transmembrane and coiled-coil domain family 1)
- TMEM14C (transmembrane protein 14C)
- TMEM63A (transmembrane protein 63A)
- TNFRSF12A (TNF receptor superfamily member 12A)
- TNFRSF6B (TNF receptor superfamily member 6b)
- TNNC2 (troponin C2, fast skeletal type)
- TRAF6 (TNF receptor associated factor 6)
- TRIB3 (tribbles pseudokinase 3)
- TRIM11 (tripartite motif containing 11)
- TRIML2 (tripartite motif family like 2)
- TSNARE1 (t-SNARE domain containing 1)
- TTC31 (tetratricopeptide repeat domain 31)
- TTN (titin)
- UHMK1 (U2AF homology motif kinase 1)
- USP31 (ubiquitin specific peptidase 31)
- VAMP3 (vesicle associated membrane protein 3)
- VAPA (VAMP associated protein A)
- VIM (vimentin)
- VPS13A (vacuolar protein sorting 13 homolog A)
- WDFY1 (WD repeat and FYVE domain containing 1)
- WNT10B (Wnt family member 10B)
- YBX3 (Y-box binding protein 3)
- ZCCHC10 (zinc finger CCHC-type containing 10)
- ZNF200 (zinc finger protein 200)
- ZNF430 (zinc finger protein 430)
- ZNF449 (zinc finger protein 449)
